Organism: Rattus norvegicus
Source: Enrichr library DrugMatrix
Set type: genes differentially expressed in rat or human cells and tissues after a compound
Resource: https://ntp.niehs.nih.gov/drugmatrix/

Up-regulated or higher (245):
Bag1, Uqcrc2, Mmp2, Foxa3, Ndufb8, Tmem150a, Hddc3, Ndufs6, Dnajc8, Mrps7, Nme2, Scn4a, Tmed10, Fibp, Usp5, Pcbp1, Serpini2, Abhd17c, Cops2, Lypla2, Pxmp2, Rps8, Glod5, Aif1, Slpi,
Gpm6a, Zc3h15-ps3, Hadh, Mrps30, Katnbl1, Bpgm, Pck1, Bzw2, Tsc22d4, Sephs2, Snrpel1, Dnajc9, Crym, Smim26, Slc3a1, Gsta2, Cdk1, Hsd17b10, Tgoln2, Mrps28, Nptn, Lyz2, Atp6v1f, Decr1, Kcna2,
Apoo, Pcsk7, Tceal8, Pecr, Uba3, Eif3h, Defb1, Luc7l2, Ppp1cb, Papss1, Acadm, Pklr, Ibsp, Rnf128, Psmb4, Chchd3, Araf, Calm2, Rbp1, Tspan12, Bri3, Fundc1, Rpl35a, Dusp2, Acyp1,
Rbm39, Timm23, Psmd6, Tmem14c, Ndufv2, Capn15, Egf, Cdc50a, Banf1, Inhbe, Hif1a, Nfe2l2, Dusp7, Arf4, Washc3, Cic, Timm10, Atp5mf, Vegfa, Perp, Mrps5, Mgat3, Sctr, Fth1, Chd1l,
Rpl29, Cd63, Sars1, Yipf5, Ubl3, Glul, Gclm, Psph, Umod, Rps17, S100a16, Cdc42, Nlgn2, Vdac2, Smad5, Popdc2, Vps51, LOC103690178, Zfp36, Hypk, Plpp3, Ghdc, Baat, Ndfip1, Atp5pb,
Cxxc5, Paics, Adi1, Atp5f1a, Tpt1, Rps7-ps20, Rai14, Lamtor2, Rrp7a, Ctsh, Adora3, Dapk1, Depp1, Dusp11, Slc29a3, Apcs, Mrpl41, Hrg, Cox7b, Abhd8, Dyrk2, Cdo1, Mdh2, Dnaja2, Chpt1,
Lage3, Ccl2, Sdcbp, Rab5if, Ahcy, Glod4, Upb1, Sccpdh, Chst10, Hao2, Rilpl2, Rps5, Nae1, C5h1orf210, Rps10, Hmgb1, Tagln, Cd74, Slc4a4, Mrpl28, Nptxr, Tmem50a, Cstb, Gchfr, Selenof,
Timm8a1, Lsm5, Cltc, Eif4e, Scp2, Asic3, Skic8, Rps20, Shmt2, Pcmtd2, Xylb, Tmem252, Plpbp, Immt, Rbbp7, Farsb, Krcc1, Dpp7, Ccl6, Actr10, Tardbp, Gsta3, Sod1, Pxmp4, Sorbs1,
Odc1, Zfp36l1, Mtrf1l, Pld2, Rida, Irf2bpl, Sub1, Psma6, Ran, Maf, Atp1b1, Hmga2, Spp1, Arl8b, Pkd2, Pabir1, Ppp4r3a, Zfp746, Psma2, Tnf, Uqcrh, Pdcd6ip, Aldh6a1, Mtss1, Prdx1,
Ppargc1a, LOC690109, Pnrc1, Rbis, Tacr1, Spon2, Ciao2b, Dcxr, Alpk3, Hibadh, Slc38a3, Sostdc1, Acta2, Asxl1, Cfl1, Fmo3, Faap24, Mrpl43, Ephx1, Nfib

Down-regulated or lower (355):
Bkgd, Mpp1, Mbd3, Anapc11, Lrpap1, Anp32a, Ldhal1, Snx3, Cuta, Ddx6, Cryz, Tcp1, Fahd2a, Sumo3, Gclc, Hspa8, Abhd14b, LOC100125365, Ldhd, Slc22a2, Dmac1, Acadvl, Vkorc1, Taldo1, Nr1h4,
Plbd2, Jagn1, Cox7a2l, Thada, Tst, Mrps12, Prdx2, Rpl23, Aspa, Pyroxd2, Kdelr1, Tpm4, Dram2, Wdfy1, Tbca, Pbld1, Mif, Cisd1, Snx5, Rab29, Rab6a, Col4a5, Nedd4, Cycs, Hnrnpm,
Rbpms, Rbpms2, Atp6v0b, Gnb1, Cmtr1, G3bp2, Trim28, Pgk1, Atp5f1c, Rps19, Sc5d, Akr1a1, Anapc5, Brox, Tceal9, Rps15, Kgd4, Sparc, Tff3, Mrps24, Psmg1, Prkar2a, Mrps16, Adss2, Aadat,
Med25, Gatm, Nudt7, Ppp4r1, Srsf5, Rnps1, Nat8f3, Tubb4b, Atp6v0e2, Acad8, Auh, Prodh2, Mcrip2, Cotl1, Commd8, Puf60, Bcap31, Fbh1, Nit1, Rpl10, Zfp219, Ubqln4, Cops9, HIST1H4B, C18h18orf32,
Tmem50b, Prss8, Mrps25, Uap1l1, Slc25a30, Gpx3, Ppa1, Grpel1, Atp5mc2, Trappc1, Khk, Rin2, Slc2a5, Agxt2, Igsf11, Arl2bp, Pnpla2, Tln1, Copz1, Etf1, Folr1, Atp5po, Sdhb, Cndp1, Pmm2,
Dhrs1, Sptlc1, Hsbp1, LOC685548, Selenop, Canx, Rpl10a, Sdf4, C17h6orf62-ps1, Coprs, Dennd5a, Crat, Phb2, Sec11a, Map4k3, Cox5a, Plac8, Rnpep, Dus1l, Pals1, Rab11a, Cox14, Dio1, Apoe, Psmb3,
Pah, Pttg1ip, Ndufaf8, Glb1, Clp1, Sar1b, Dab2ip, Cela1, Igfbp5, Egln1, Rpl39, Ndufa3, Entpd4, Snn, Ppp1r1a, Ccdc47, Serf2, Septin4, Eif2s1, Nsun2, Dnpep, Epcam, Thap3, Btf3, Eef1b2,
Shisa5, Pdcd7, Gdi2, Ggh, Nme3, Stmp1, P4hb, Fahd1, Copa, Sdhd, Hadhb, Tagln2, Cyp2e1, Slc27a2, Mtmr11, Ndufs7, Msmo1, Txn1, Macrod1, Fbxl5, Adprs, Scnm1, Slco1a1, Cxcl12, Eps8,
Nid2, Plcg1, Calml4, Bdh2, Atp5mc1, Gnptg, Plekhb2, Rnf10, Ninj1, Txnip, Atp5mc3, Retsat, Snw1, Nomo1, Cmbl, Ezr, Vdac3, Lamtor3, Btbd2, Etnk1, Atp13a1, Osbpl9, Mecom, Cul3, C1qbp,
Ak3, Osgin1, Mesd, Sertad1, Ldha, Timm17a, Tmpo, Nudt16l1, Wsb2, Cmpk1, Atp6ap2, Timm21, Bzw1, Ethe1, Hspe1, Atp6v1a, Ltap1, Kiaa1191, Micos10, Aifm1, Ndrg1, Prelid1, Eif4g2, Eef2, Lrp2,
Fxyd2, Atp6v1c1, Kank1, Dalrd3, Slc22a12, Ehd1, Haao, RGD1561181, Ube2b, Thnsl2, Dis3l, Hacl1, Rpl12, Isyna1, Ddc, Mat2b, Nudt4, Stt3b, Hipk1, Ip6k1, Diaph1, Larp4b, Sypl1, Lsm14a, Slc25a10,
Msrb1, Hbs1l, Ctdsp1, Slc6a18, Churc1, Dusp3, Coa5, Amfr, Acy1, Krt7, Bsg, Slc17a5, Slc22a18, Trappc2l, Ndufb7, Slc22a1, Tsc22d1, Ankrd13c, Hdac6, Rps6, Eif3g, G0s2, Ppp2r1b, Ankrd46, Ythdf3,
Ubqln1, Ndufa5, Psme4, Bckdhb, Cbx6, Dpp4, Tatdn2, Fn3k, Nnt, Hspa5, Pmpca, Glyatl2, Calm3, Babam1, Herpud1, Mrpl15, Samm50, C13h1orf115, Pfdn5, Gars1, Ciapin1, Psmc2, Gabarap, Echdc1, Tprg1l,
Tmlhe, Pdzd11, Itpa, Mrpl9, Tmed7, Sptbn1, Manbal, Pkig, Psat1, Acaa2, Sf3b2, Cdipt, Slc19a1, Lmbrd1, Clpx, Furin, Manba, Sod2, Gstt3, Rpsa, RT1-Da, Psme2, Ap2m1, Acaa1b, Ubl4a,
Oxa1l, Ndufa10l1, Eci3, Hnrnpk, Tns1

Set: Bisphenol A-100 mg/kg in Corn Oil-Rat-Kidney-1d
